Organism: Homo sapiens
Source: Enrichr library LINCS L1000 Chem Pert
Set type: genes differentially expressed after treatment with a drug or compound
Resource: https://clue.io/

Up-regulated or higher (18):
AKR1A1, CEP104, DNAH9, GYG2, HEMK1, LONP2, MAP2K2, MEIS3P1, MT1G, MYO1F, NBR1, NCR3, PAIP1, PPP1R14B, PPP2R5D, ST6GAL1, TAFAZZIN, TNFAIP8

Down-regulated or lower (4):
AGL, DAXX, FUT9, UBE3C

Set: CPC012 MCF7 6H-BRD-K64985742-10.0
